BRD-A25004090_erastin_A375_24.0_h_4.8_um
Homo sapiens, Harmonizome dataset LINCS L1000 CMAP Signatures of Differentially Expressed Genes for Small Molecules

Set type: small molecule perturbation
Association: gene-small molecule associations by differential expression of gene following small molecule perturbation
Measurement: gene expression by L1000 assay

Increased expression (64):
INHBE, CRABP2, MARS1, IARS1, NARS1, DHRS2, PDZK1IP1, JCHAIN, YARS1, ATF3, EIF2S2, HERPUD1, CEBPG, CARS1, EPRS1, STC2, XPOT, GARS1, NUPR1, SHMT2, ALDOB, PSAT1, MTHFD2, ATF4, PMAIP1,
TXNRD1, CBS, CDKN1A, SARS1, SLC7A11, DDIT3, PCK2, TRIB3, GRB10, CTH, TARS1, GCLM, ANK2, AARS1, RPS6KA2, SLC1A5, DEFB1, SLC7A1, VTCN1, WARS1, HMOX1, SLC3A2, AKR1B10, CHAC1, PHGDH,
XBP1, ASNS, SLC27A2, ARHGEF2, DDIT4, 1060P11.3, SLC38A1, PLPP3, SLC1A4, PTN, RSL24D1, PYCR1, SLC16A6, SH3YL1

Decreased expression (22):
- SLC16A3 (solute carrier family 16 member 3)
- FSCN1 (fascin actin-bundling protein 1)
- AMIGO2 (adhesion molecule with Ig like domain 2)
- PRKCA (protein kinase C alpha)
- MAF (MAF bZIP transcription factor)
- CITED2 (Cbp/p300 interacting transactivator with ED-rich tail 2)
- SLC26A2 (solute carrier family 26 member 2)
- ALDOC (aldolase, fructose-bisphosphate C)
- KIF20A (kinesin family member 20A)
- GAS2L1 (growth arrest specific 2 like 1)
- EFEMP1 (EGF-like fibulin extracellular matrix protein 1)
- DHCR24 (24-dehydrocholesterol reductase)
- SPARC (secreted protein acidic and cysteine rich)
- ANOS1 (anosmin 1)
- PFKFB3 (6-phosphofructo-2-kinase/fructose-2,6-biphosphatase 3)
- TIMP3 (TIMP metallopeptidase inhibitor 3)
- BNIP3 (BCL2 interacting protein 3)
- BAD (BCL2 associated agonist of cell death)
- FCGR2A (Fc gamma receptor IIa)
- CKB (creatine kinase B)
- MMP9 (matrix metallopeptidase 9)
- DPYSL3 (dihydropyrimidinase like 3)
